Set: Fibrosis Arranged Connective Airways GSE141536 1
Species: Homo sapiens
Database: Enrichr library RNAseq Automatic GEO Signatures Human
Study: GSE141536
Set type: genes differentially expressed between conditions of a GEO RNA-seq study

Up-regulated or higher (250):
PTPRD, APCDD1L, DEGS2, KIF26B, ARHGEF35, FGF18, MFSD6, QPRT, ZEB2, CRELD1, CADM1, ANGPT1, DPYSL2, FGF10, SMOC2, COL6A5, COL21A1, GULP1, H6PD, KLHL13, RUNX1T1, HOXC6, EEF1GP1, AEBP1, ZNF286A,
PLSCR1, ANKRD36B, ST3GAL1, RSPO3, MAPRE2, DNPEP, MAST4, SOCS2, DCN, KIAA1217, COL11A1, COLEC12, NFATC4, BAALC, MXRA5, CPM, NOVA1, PCOLCE, GSTM3, BMP7, GLDN, MATN2, ADAM23, ARSD, TENM4,
ROBO1, SYNE2, FILIP1, CSRP2, RGPD8, CEMIP, FBXO17, MOCS1, HOXC9, RPS4X, KCNE3, CLU, CCDC152, NRP2, FAM13A, SDC2, HMCN1, ZDBF2, PKIA, CFD, SLC5A3, SERPINA3, AK4, DYNC2I1, MALL,
SEMA3C, PEX5L, RSPO2, CA12, SDK1, NCAM2, RORB, THBS2, SULF2, ABCC9, MOXD1, FGL2, HOXC8, THY1, NAMPT, PCSK2, TWIST1, SEZ6L2, TMEM200B, LRRC37A17P, SOBP, ITPR1, CCDC144A, SLIT3, CPE,
SLITRK6, HAS2, CHRDL1, APLN, RPL23AP87, PRXL2A, ADAMDEC1, TET1, PRRX1, NEDD4L, ADH1B, MTND4P12, MTUS1, GPC4, LUM, IL32, CXCL12, COL12A1, ZNF395, PTGFR, SYNPO2, L1TD1, SEMA3D, TREM1, SYNJ2,
FRG1CP, HLA-DPB1, RAB11FIP1, GOLGA8A, SLIT2, CADPS2, DAAM2, CTSA, SFRP1, SLC40A1, NUF2, S100A10, SETBP1, PTN, MGP, TOP2A, NBEA, PDK1, C2orf81, TRIM55, EMP2, CFI, GUCY1A1, ZNF503, ETV1,
FAM161A, KCND3, BMP4, ZNF292, LPAR6, BIVM, NFIL3, CHL1, TNFRSF10A, EDNRA, HILPDA, NFKBIA, SLC6A6, MFAP4, OLFML1, LPIN3, RGS4, A2M, MAF, EDIL3, PRDM6, PDE4D, SSPN, PLSCR4, CDR1,
COL3A1, NET1, NBPF14, TRPS1, ITGA8, SGCD, PCDH7, COL14A1, ADIRF, CFH, DCLK1, CNTN3, IGSF10, ACSS3, LIMCH1, ARL4C, C3, SCG2, GALNT6, PCOLCE2, SIX1, ITGB3BP, EGFL6, PAK3, CGNL1,
IGF1, CEBPD, DUXAP9, FMO2, CLIC6, CDKN1C, ING2, IL1R1, WNT2, SCARA3, HTRA1, LRRC17, GUCY1B1, FYN, FRG1HP, PHLDA1, PLXNA4, RARRES1, C1R, TBX5, PLEKHA5, GAP43, PRELP, JAM2, PMEPA1,
CNTLN, POMZP3, APBA1, GXYLT2, MMP23B, MYH10, KRT19, RCAN2, SPRY1, PRDM8, GSTM5, CCDC144BP, CLGN, PALMD, MARCKS, AURKA, STC1, ANK2, OSBPL8, MYBL1, BNIP3L, MME, MMP1, TNFSF13B, ABI3BP

Down-regulated or lower (250):
DNAJB6 SMURF2 MAGI1 RHOBTB1 NIBAN1 SLC8A1 NCS1 GSTO1 ARID5B ABCC4 RAI14 PSMD2 FST HK1 HSD17B12 COLGALT1 PTER FAM133CP NXN RCAN1 UACA PLCB4 HMGA2 COL15A1 F2RL2
UTY SEPTIN11 GBP3 BP-21264C1.1 PDCD4 TMEM65 PALLD MT1L SLC20A2 CISD1 TMOD2 NLGN4Y ENTPD4 IDE SLC14A1 PVR PARD3 TMTC1 KIF3B PEA15 RDH10 GOT1 GALNT15 PRKY DKK1
HGSNAT TNS3 NCOA4 TRAPPC3 NMT2 RND3 CLIC2 SVIL GTPBP4 PDPN YKT6 SNAP25 TPM2 EPAS1 CABLES1 RAB3B NF2 TUNAR FGF2 BRIX1 FAM171A1 GXYLT1 MT-ATP6 KIFBP OPTN
TSC22D2 CERK REEP3 ERGIC1 CCND2 CARS1 ABHD17A PI4K2A RASSF2 AIMP2 EIF1AY NHERF2 DDX3Y GALNT10 NEXN CDC42EP3 CALM2 YIPF4 SLK C12orf75 CCND1 TTC3P1 NEGR1 PRSS12 CHST15
EDN1 MARS1 TXNRD1 ACKR4 CDIP1 TPM1 POTEC RANGAP1 RGPD1 C5orf63 BUB3 SHOC2 ALPK2 MRAS MDH2 WASHC2C TUBA1A MYOF FAS SBDSP1 LMO7 PSMC3 VOPP1 BDNF TRAPPC9
UNC5B NDN LRRC59 ANXA5 ADAMTS8 ARHGAP21 STIMATE-MUSTN1 IGFBP5 COMMD3-BMI1 SH3RF1 ATP1B3 USP9Y DNAJC9 EIF3A TMEM47 OXTR BICD1 MFGE8 SERPINE1 TRPA1 SLC7A11 PRKAG2 PSG5 CLTB CDKN1A
RIMS1 KDM5D NT5C2 GLUD1 SCN9A DIO2 FAT1 ZFY MYL12B CYB5A PALS1 CDC42 CORO1C LRRC2 PLA2G7 GOLGA6L10 C2CD2 USP44 NAV3 NECTIN4 KCNJ2 POSTN HEBP2 RPS4Y1 KATNAL1
FRMD6 PRKG2 GCLM PTPRK CCDC186 SLC4A7 CCSER2 REXO1L1P FZD6 PSME4 DST ATP8B1 YWHAH LACTB WASHC2A AFF3 CALB2 PCK2 TAGLN PITX1 HOXA7 SYT14 MT-ATP8 EPHB2 DYNLRB1
CCN1 OGFRL1 NEK10 ADAMTS2 EPB41L2 BICC1 DCTN1 SRA1 MAPK8 KIF5B F3 ZRANB1 PAWR ZFAND5 TIMM10 RGMB HSPA9 MYL12A STAT1 DDX21 GADD45A SMS GARS1 TES DAP
MICU1 FGF5 PDZD8 STARD7 LST1 KLC1 DNAJA1 KCTD9 CD44 NECTIN3 TGFBI MICALL1 KCNMA1 LPAR1 CHN1 LRR1 PAX6 PGD ENAH RALGPS2 DOCK1 TNFRSF11B TXLNGY PLCB1 BLOC1S2
